Gene set: IL11
Species: Homo sapiens
Database: Harmonizome dataset LINCS L1000 CMAP CRISPR Knockout Consensus Signatures
Description: interleukin 11. The protein encoded by this gene is a member of the gp130 family of cytokines. These cytokines drive the assembly of multisubunit receptor complexes, all of which contain at least one molecule of the transmembrane signaling receptor IL6ST (gp130). This cytokine is shown to stimulate the T-cell-dependent development of immunoglobulin-producing B cells. It is also found to support the proliferation of hematopoietic stem cells and megakaryocyte progenitor cells. Alternatively spliced transcript variants encoding distinct isoforms have been found for this gene. [provided by RefSeq, Jun 2012] (NCBI Entrez Gene Database, 3589)
Link: https://ncbi.nlm.nih.gov/gene/3589
Set type: gene perturbation
Association: gene-gene associations by differential expression of gene A following perturbation of gene B
Measurement: gene expression by L1000 assay

Increased expression (250):
ZDHHC6, SELENOT, WASHC4, PNO1, TMEM126B, EMX2, RIDA, SATB2, POLE2, MRPL13, SELL, COMMD10, B3GNT2, TXNDC9, CLDND1, ATP5F1C, NUDT21, POSTN, CRIPT, RPA3, S100A8, NREP, GGH, KLK6, BBOX1,
MRPL39, ARPC5, DNAJB9, GOLT1B, SNRPG, TMEM38B, CGRRF1, EAF2, TEX30, HS2ST1, HSPA14, MYB, RNFT1, NCK1, ATG5, CRABP2, EVI2A, STEAP1, PITX3, RSL24D1, EXOC5, ITGB3BP, CDH3, YIPF5, THBS2,
CDCA4, IDI1, CYB5R4, GTPBP8, TFRC, GTF2A2, PCLAF, MAD2L1, EAPP, RGS1, RPL26L1, PTGER3, PDCD10, FABP7, GMFB, ASNSD1, GSTO1, MDFIC, NMD3, TM2D1, RGS4, GMFG, LXN, SKAP2, GNA13,
SELENOF, COMMD8, SLC35A5, BCAT1, DCPH1, BTG3, RAB32, TSPAN6, MYO1C, CCDC59, NUP37, CHI3L1, CKS2, MOCS2, ME2, TYRP1, POLR2K, GEMIN2, CNIH1, TPM4, RNF14, PSMA3, GOLGA7, MED21, ATP6V1D,
NRN1, CAMK2N1, RPP40, THAP1, CHEK2, PGAM1, IL6ST, MNAT1, SKP1, RMND1, ARID4A, AP1S2, TMX1, TMEM14A, CD53, CAPZA2, PLSCR1, EEF1E1, SLC9D1, NDUFAB1, SLC25A46, MRPL36, CD52, FAM162A, HSPA13,
DCK, CHMP2B, SLC25A32, DUSP11, RUBCNL, TARBP1, EMP1, HOPX, SSR3, TMEM267, MAT2B, PRKCQ, ARPC3, FABP5, TIGAR, GLIPR1, CXCL12, PRKD3, B3GALNT1, AK4, PRDX3, SCAMP1, SAR1B, ENY2, NDUFB5,
KLK7, ALG5, ADH5, LSM1, CMC2, NDUFS4, S100A9, XRCC4, CCNA2, CD200, EMP2, ANXA1, SINHCAF, CCNE2, LIPT1, SGPP1, RAB23, POLB, PTRH2, BCL2A1, PEX3, BCL2, CEMIP, CRYZ, ARHGDIB,
OSTF1, NPM1, FAIM, PPID, CCNC, LYN, UGCG, RPRD1A, MPHOSPH6, BAG2, DNAJC15, METTL5, RGS10, MYNN, TMEM33, NOP10, VCAM1, CA2, PLGRKT, CANX, TFDP1, TRAM1, YEATS4, GINS1, OLR1,
FZD6, LSM3, FRS2, NDUFAF4, SLC1A3, PLOD2, MAPT, NMB, GZMK, CEP55, DARS1, RLIG1, CCL14, SLC25A24, NXT1, SMAGP, COQ10B, KRCC1, LYRM2, LOX, RFC3, ZBED8, MRPL33, HIKESHI, EFCAB11,
DSCC1, PRIM2, SLIRP, HIGD1A, CNOT8, LPXN, KRT10, STX7, GINS2, MRPL42, ADD3, TMOD3, SKIC8, EBAG9, ACYP1, MAFF, PTBP3, PDSS1, RNF170, TNFSF4, CD58, UBE2N, PEX2, LY96, TMEM230

Decreased expression (250):
RPS4Y1, NFATC3, AGR2, EEF1A2, EIF1AY, SFRP1, APOD, CD40, KDM5D, CLU, PLXNB2, SIDT2, MLPH, SYNM, NEFH, PTGS2, AQP1, MAGED1, CASP10, ALDH1A1, OXA1L, TSPAN8, HDLBP, PLEKHA5, DEGS1,
EPB41L3, VWF, CHGB, NID1, SLC7A8, CDC20, FIS1, CD320, L1CAM, AP2A2, AZGP1, CSGALNACT1, ATP2A2, SEC16A, LGALS3BP, PRKCZ, ARNT2, BTBD3, DCLK1, MAF, ACADVL, NTRK2, PPP3CA, TM9SF3, TNFRSF21,
KLHL21, AKR1B10, C2CD2, TCIM, RRBP1, TXNIP, CHD4, PRKCSH, FAM50A, RGS5, IL1R1, NEAT1, BAZ2A, TSPAN4, PIP, MPRIP, NUMA1, SEMA3C, SDHAP1, TPM2, SSBP2, FYCO1, GAS6, TGFB1, ID1,
EIF3B, LPIN1, WDR13, GAPDH, BRD4, PCSK5, SLC7A5, ATP2A3, NCOR2, IRAK1, SLC6A8, RNASE1, MAP3K5, CADM1, PTCH1, PRPF8, COL7A1, VPS51, COQ8A, SKIC2, TNIP1, MAEA, SNX1, SLC25A6, COLEC12,
NUCB1, CSRP1, AGRN, USP47, KLK11, TENT4A, SDHA, EDNRA, TMSB15A, INA, UBR4, TMC5, DDAH1, PACSIN2, PRKD2, MTCL1, LAMB1, KLF5, MAZ, CST3, KRT14, DYNC1H1, ITPR3, EIF3G, JCHAIN,
DHX30, CYTH1, MAN1C1, SNAP25, PFKM, WDR7, PLXND1, NKX3-1, CDK5RAP3, RERE, HMG20B, FGFR1, PLOD3, CNOT4, ITPRID2, CLIP2, SLC12A7, TBX3, SI, BST2, PDXDC1, FAM13A, HIP1R, TENT5A, DGKD,
TECR, FILIP1L, TNFRSF1A, STK25, JUP, IRS2, AGTR1, ERBB2, MT1G, DLK1, RNF40, WNT5A, EFNA1, COL18A1, COL9A2, INTS1, CACNA1D, PLCB3, TSC2, SMARCA4, RXRA, AMIGO2, CRISPLD2, LDLRAD4, NBEA,
FXR1, FTH1, CHGA, ZNF217, CHN2, ZBED1, UBAP2, MVP, DNAJC12, MTUS1, GAREM1, SPRED2, WFDC1, LAMA5, KIF13B, DDX3Y, TM4SF1, NXN, SRC, ZC3HAV1, MYH11, IMPDH1, PCSK1, STXBP2, SNRNP200,
MICALL1, INTS3, PDLIM4, SMTN, CLCA2, MCM7, AP3D1, SART1, KRT18, TIMP1, ELAC2, RABAC1, TACC2, WWP2, G6PD, COL16A1, VNN1, SYNGR3, PDE4A, TPCN1, WDR45, CRTC3, NF2, CREB3L2, BMP2,
LTBP4, ZMYND8, GSE1, PBXIP1, WDTC1, DES, EPHX1, COL4A1, MAOA, TRIM28, LEF1, MAP7, BAG6, CACNA2D2, AQP3, LTBR, PRSS3, ELAPOR1, EFHD2, AMPD2, PPFIBP2, SETD5, MAGEA3, ECPAS, LIMCH1
